Organism: Mus musculus
Source: Enrichr library RNAseq Automatic GEO Signatures Mouse
Set type: genes differentially expressed between conditions of a GEO RNA-seq study

Up-regulated or higher (250):
Aars1 Abce1 Acsl5 Aen Akr1c12 Akr1c13 Anp32b Arhgap11a Aspm Atad2 Atad3a Atad5 Atic Rad54l Bhlhe40 Bop1 Brca1 C1qbp Ca12 Cad Canx Ccnd2 Ccnf Cct3 Cct8
Cd48 Cdc45 Cdc7 Cdca7 Cdkn1a Cenpe Cenpf Chaf1a Chek1 Cip2a Cish Clspn Cluh Cox7b Cst7 Dctd Ddx1 Ddx18 Ddx21 Dek Dhcr24 Cit Dkc1 Dna2 Dnmt1
Dnmt3b Dtl Dtymk Eif1a Eif2s1 Eif2s2 Eif3a Eif4a-ps4 Eif4a1 Eif4e Eif5a Emilin2 Espl1 Exo1 Exosc2 Fam111a Fam20a Fasn Fbl Fgd2 Ftsj3 G3bp1 Gapdh Gart Gas2l3
Gcsh Glrx3 Gm10052 Gm14176 Gm14681 GM20390 Gm8186 Gm9531 Gnl3 Gpatch4 Hdgf Heatr1 Hells Hint1 Hirip3 Hk2 Hmga1 Hmgb2 Hmgcr Hmgn2 Hnrnpa1 Hsp90aa1 Hsp90b1 Hspa5 Hspa9
Hspd1 Hspe1 Hyou1 I830077J02Rik Idh3a Idi1 Ifitm1 Ifrd2 Igfbp4 Il2ra Impdh2 Ipo4 Ipo5 Ipo7 Kif11 Kif15 Kif23 Knl1 Kpnb1 Ldha Lig1 Lmnb2 Lratd2 Lrp8 Mars1
Mcm2 Mcm3 Mcm5 Mcm6 Mcpt4 Mdn1 Mis18bp1 Mki67 Mthfd1l Mthfd2 Mybbp1a Naa15 Nap1l1 Nasp Nat10 Ncapd2 Ncapg Ncapg2 Ndufaf4 Nme2 Nob1 Noc2l Myc Nolc1 Nop2
Nop56 Nop58 Npm1 Nsun2 Nucks1 Nucleolin Nup205 Odc1 Pa2g4 Pcna Phgdh Pidd1 Pkmyt1 Podxl Pola1 Pold1 Pole Polr1a Polr1b Ppan Ppat Ppia Pprc1 Prc1 Prim1
Psat1 Psmd14 Lars1 Pus7 Rab44 Ran Ranbp1 Rbm3 Rcl1 Relt Rpl10a Rpl14-ps1 Rpl22l1 Rpl41 Rpn1 Rpn2 Rps12l1 Rps2 Rps6-ps4 Rrp12 Rrp1b Rsl1d1 S1pr3 Sdad1 Sema4a
Septin11 Set Sfxn1 Shmt2 Slc1a5 Slc25a5 Slc29a1 Slc35g1 Slc7a1 Slc7a5 Smyd2 Smyd5 Spag5 Spred2 Sqle Ssb Ssr4 St6galnac4 Stil Sub1 Tacc3 Tcp1 Tfdp1 Tgfb2 Thap12
Timeless Tmtc2 Tnfsf11 Top2a Lcp1 Trgc1 Trgc3 Tsr1 Tuba1b Uhrf1 Usp1 Usp10 Utp20 Wdhd1 Wdr43 Wdr75 Wdr76 Wdr77 Xbp1 Xpo1 Ybx1 Ybx3 Zc3h8 Zgrf1 Zwilch

Down-regulated or lower (249):
Ccnj, Eno3, Spo11, Cerk, Zfp644, Arhgap45, Garin3, Dgkg, Abtb1, Ighm, Serpini1, Ccdc125, Ssh3, Ccr9, Rundc3a, Pisd-ps1, Sytl1, Peli1, Crebrf, Soat1, Clec2d, Pkd2l1, Uck1, Csnk1e, Tnfrsf26,
Slc43a2, Gabbr1, Ccl4, Dtx4, Lztfl1, H2-T23, Kif21b, AC109138.1, Mxd1, Abcc10, Ugcg, Six4, Carns1, Plgrkt, Zbtb20, Sytl2, Lmbr1l, Cdyl2, Fam78a, Tifa, Sh2d3c, Cep97, Gga3, Fam193b, Ulk1,
Mtrnr2l7, Itga4, Letm2, H2-Ob, Ms4a6c, Dennd1c, Afap1, Pbxip1, Snx13, Ube2h, Ldlrad4, Abi2, Accs, Gimap6, Adamts10, Fmo1, Cracr2a, Usp3, Slc25a51, Thbs1, Cplane1, Mib2, Slc2a4rg-ps, Kdm7a, Pcmtd2,
Orai2, Fam117a, Rabep2, Slc7a2, Ski, Stk11ip, Gm28035, Abca1, Gramd2a, Znrf1, Card11, Ttc3, Cd28, Ephb6, S1pr1, Pou6f1, Zfp773, GM9864, Nbeal2, Dhrs3, Osbpl1a, Numbl, Madd, Jun, Klc4,
Stard9, Btg2, Pnpla6, Nwd1, Itk, Gm12258, Pgr, Arhgef18, Tmem191, Rab3gap1, Tbc1d4, Eya2, Thsd1, Ca2, Dcaf6, Lingo4, Ptpn22, Tle2, Meis3, Pomt1, Satb1, Crot, 4833420G17Rik, Bmf, Vasn,
Mxd4, Stxbp4, Calcoco1, Il17rc, Grina, Slc27a1, Niban1, Ift80, Mprip, GM10040, Ypel3, Mmp13, Sbsn, Atosb, Kansl1l, 2610008E11Rik, Pkd1, Dyrk1b, Il11ra1, Skil, Acaa1a, Gm8113, Klhl24, Zfp746, Chd3,
Slc9a9, Gm3052, Trps1, Lypd6b, Mettl8, Smox, Mill2, Dynlt1c, Lime1, Mpp4, Tctn1, Wdr31, Arvcf, Arid4a, Bcl6, Slc38a6, Ctxn1, Tecpr1, Gpr107, Cdkn1b, Camk2b, Ing4, Sytl4, Ccl9, Inpp5k,
Sema6c, Enthd1, Robo3, Trp53inp2, Ip6k1, Tbc1d17, Gbp9, Rora, Dlgap4, Zfp874b, Tbx6, Syne1, Pnpla7, Trrap, Slc15a2, Jak1, Fhip2a, Trp53inp1, Acrbp, Mylip, Haspin, Acss2, 2810021J22Rik, Il10ra, Pde1b,
Ypel1, Gm42857, Zer1, Tmem38a, Galc, Slc25a27, Mif4gd, Gpr137b, St8sia1, Rnf166, Ttll3, Hectd4, Ms4a6b, Dgka, Itgae, BC106179, Neil1, Mroh1, Sec31b, Itgb3, Tnfaip3, Gse1, Fbxo32, Pde4b, Zfyve28,
Mturn, Smc4, Slc38a9, Il7r, Ranbp10, Prex1, Gbp4, Gramd1a, Ocel1, Phf1, Hdac5, Ccng2, Flcn, Hdac9, Syn2, Cbx7, Ms4a4b, Ubxn11, Lpcat2, Rnf170, Mmp23, Sgip1, Noct, Ldlrap1

Set: Understanding Cooperation Tal1 Leukaemia GSE98899 5
Study: GSE98899
